Organism: Homo sapiens
Source: Enrichr library Proteomics Drug Atlas 2023
Set type: proteins whose abundance changes after treatment with a compound
Resource: https://www.nature.com/articles/s41587-022-01539-0

Up-regulated or higher (143):
- ABCC9 (ATP binding cassette subfamily C member 9)
- ACOT8 (acyl-CoA thioesterase 8)
- ACP1 (acid phosphatase 1)
- ANKRD24 (ankyrin repeat domain 24)
- ARL4C (ARF like GTPase 4C)
- ARNT2 (aryl hydrocarbon receptor nuclear translocator 2)
- ATXN7L3 (ataxin 7 like 3)
- BCL3 (BCL3 transcription coactivator)
- BHLHE40 (basic helix-loop-helix family member e40)
- BOK (BCL2 family apoptosis regulator BOK)
- BRD8 (bromodomain containing 8)
- BRD9 (bromodomain containing 9)
- C1QBP (complement C1q binding protein)
- CALR (calreticulin)
- CAPRIN2 (caprin family member 2)
- CBFA2T2 (CBFA2/RUNX1 partner transcriptional co-repressor 2)
- CBR1 (carbonyl reductase 1)
- CBX3 (chromobox 3)
- CCDC57 (coiled-coil domain containing 57)
- CCDC73 (coiled-coil domain containing 73)
- CCSAP (centriole, cilia and spindle associated protein)
- COQ8A (coenzyme Q8A)
- COTL1 (coactosin like F-actin binding protein 1)
- COX11 (cytochrome c oxidase copper chaperone COX11)
- DYRK2 (dual specificity tyrosine phosphorylation regulated kinase 2)
- EEF2 (eukaryotic translation elongation factor 2)
- EIF1AX (eukaryotic translation initiation factor 1A X-linked)
- EIF4E2 (eukaryotic translation initiation factor 4E family member 2)
- ELAVL1 (ELAV like RNA binding protein 1)
- ELOF1 (elongation factor 1)
- ENO1 (enolase 1)
- ERCC1 (ERCC excision repair 1, endonuclease non-catalytic subunit)
- FSD1L (fibronectin type III and SPRY domain containing 1 like)
- GALNT5 (polypeptide N-acetylgalactosaminyltransferase 5)
- GEM (GTP binding protein overexpressed in skeletal muscle)
- GNAS (GNAS complex locus)
- GSKIP (GSK3B interacting protein)
- GTF2A2 (general transcription factor IIA subunit 2)
- HAL (histidine ammonia-lyase)
- HMGB1 (high mobility group box 1)
- HMGB2 (high mobility group box 2)
- HMGN4 (high mobility group nucleosomal binding domain 4)
- HNRNPK (heterogeneous nuclear ribonucleoprotein K)
- HNRNPU (heterogeneous nuclear ribonucleoprotein U)
- HSBP1 (heat shock factor binding protein 1)
- HSPA5 (heat shock protein family A (Hsp70) member 5)
- HSPA8 (heat shock protein family A (Hsp70) member 8)
- HSPB1 (heat shock protein family B (small) member 1)
- HSPD1 (heat shock protein family D (Hsp60) member 1)
- HYLS1 (HYLS1 centriolar and ciliogenesis associated)
- INO80C (INO80 complex subunit C)
- ITGB3BP (integrin subunit beta 3 binding protein)
- KLHL18 (kelch like family member 18)
- KMT2C (lysine methyltransferase 2C)
- LRRFIP1 (LRR binding FLII interacting protein 1)
- MAP2K2 (mitogen-activated protein kinase kinase 2)
- MAPK14 (mitogen-activated protein kinase 14)
- MBOAT2 (membrane bound glycerophospholipid O-acyltransferase 2)
- MEX3C (mex-3 RNA binding family member C)
- MKRN1 (makorin ring finger protein 1)
- MOCOS (molybdenum cofactor sulfurase)
- MPP1 (MAGUK p55 scaffold protein 1)
- MRPL52 (mitochondrial ribosomal protein L52)
- MRPS35 (mitochondrial ribosomal protein S35)
- MSX1 (msh homeobox 1)
- MTG1 (mitochondrial ribosome associated GTPase 1)
- NEK2 (NIMA related kinase 2)
- NEK4 (NIMA related kinase 4)
- NHP2 (NHP2 ribonucleoprotein)
- NR4A2 (nuclear receptor subfamily 4 group A member 2)
- OGG1 (8-oxoguanine DNA glycosylase)
- PAG1 (phosphoprotein membrane anchor with glycosphingolipid microdomains 1)
- PCBP1 (poly(rC) binding protein 1)
- PGK1 (phosphoglycerate kinase 1)
- PIGX (phosphatidylinositol glycan anchor biosynthesis class X)
- PPFIBP1 (PPFIB scaffold protein 1)
- PPP2R2D (protein phosphatase 2 regulatory subunit Bdelta)
- PRDX1 (peroxiredoxin 1)
- PRKCB (protein kinase C beta)
- PRR3 (proline rich 3)
- PSMA7 (proteasome 20S subunit alpha 7)
- RAB36 (RAB36, member RAS oncogene family)
- RANBP1 (RAN binding protein 1)
- REEP5 (receptor accessory protein 5)
- REXO5 (RNA exonuclease 5)
- RNF145 (ring finger protein 145)
- RNF5 (ring finger protein 5)
- RNFT2 (ring finger protein, transmembrane 2)
- RPL10 (ribosomal protein L10)
- RPL10A (ribosomal protein L10a)
- RPL12 (ribosomal protein L12)
- RPL13 (ribosomal protein L13)
- RPL13A (ribosomal protein L13a)
- RPL15 (ribosomal protein L15)
- RPL18 (ribosomal protein L18)
- RPL23 (ribosomal protein L23)
- RPL26L1 (ribosomal protein L26 like 1)
- RPL32 (ribosomal protein L32)
- RPL35A (ribosomal protein L35a)
- RPL37 (ribosomal protein L37)
- RPS11 (ribosomal protein S11)
- RPS14 (ribosomal protein S14)
- RPS3 (ribosomal protein S3)
- RPS6 (ribosomal protein S6)
- RYBP (RING1 and YY1 binding protein)
- S100A6 (S100 calcium binding protein A6)
- SASH1 (SAM and SH3 domain containing 1)
- SEC61A1 (SEC61 translocon subunit alpha 1)
- SERF2 (small EDRK-rich factor 2)
- SLC25A39 (solute carrier family 25 member 39)
- SLC44A1 (solute carrier family 44 member 1)
- SMIM12 (small integral membrane protein 12)
- SMN1 (survival of motor neuron 1, telomeric)
- SNRPA1 (small nuclear ribonucleoprotein polypeptide A')
- SP100 (SP100 nuclear body protein)
- SRRM1 (serine and arginine repetitive matrix 1)
- SSB (small RNA binding exonuclease protection factor La)
- SUPT16H (SPT16 homolog, facilitates chromatin remodeling subunit)
- TFCP2L1 (transcription factor CP2 like 1)
- TLE5 (TLE family member 5, transcriptional modulator)
- TMEM184B (transmembrane protein 184B)
- TMTC2 (transmembrane O-mannosyltransferase targeting cadherins 2)
- TMX1 (thioredoxin related transmembrane protein 1)
- TPM1 (tropomyosin 1)
- TPM2 (tropomyosin 2)
- TPM4 (tropomyosin 4)
- TRIM68 (tripartite motif containing 68)
- TSTD1 (thiosulfate sulfurtransferase like domain containing 1)
- TXN (thioredoxin)
- TYMS (thymidylate synthetase)
- TYSND1 (trypsin like peroxisomal matrix peptidase 1)
- UBE2L6 (ubiquitin conjugating enzyme E2 L6)
- UBL5 (ubiquitin like 5)
- ULK1 (unc-51 like autophagy activating kinase 1)
- UTP14C (UTP14C small subunit processome component)
- WTIP (WT1 interacting protein)
- XBP1 (X-box binding protein 1)
- YEATS4 (YEATS domain containing 4)
- YWHAE (tyrosine 3-monooxygenase/tryptophan 5-monooxygenase activation protein epsilon)
- ZNF436 (zinc finger protein 436)
- ZNF446 (zinc finger protein 446)
- ZNRF1 (zinc and ring finger 1)
- ZXDB (zinc finger X-linked duplicated B)

Down-regulated or lower (147):
ABRACL ACTB ACTN4 ADAM11 AGFG2 AGTPBP1 ALS2CL ANKRD36 ARL5B ARL6IP6 ATP6V1F AZGP1 B4GALT7 BAHCC1 BMPR2 BSDC1 CA8 CALD1 CALU CCAR2 CCNA1 CD63 CD81 CHAC1 CHST7
CNTLN COL11A1 COL1A1 COL7A1 COPS7B CST6 CTSA CXXC5 CYBRD1 DCAF10 DDX60L DKK1 DNAH1 DST DUOX1 EMP3 EPHA4 ERICH5 F13A1 FBF1 FCHO1 FLNA FLNB FN1 G2E3
GALNT14 GLMP GPATCH11 GRAMD2B GSTA1 GUK1 HACE1 HELQ HS6ST1 IFITM3 IFT57 IMMT ISL2 ITM2B JAG1 KDELR1 KRT8 LAMA1 LRRC8B LSM10 LYST MAGEA12 MAPK14 MCRIP1 MOSPD3
MTCH1 MYOM3 NCAM1 NECTIN2 NIPA2 NOMO1 OBSL1 OIP5 ORC3 OSBPL2 OTC OTUD7A PDGFRL PGGT1B PIGH PIP PIP4K2A PLEKHM1 PLK4 PLPP2 PLXNB1 PNKD PPIE PRG4 PUM1
RAP1B RCAN1 RIN3 RITA1 RND3 RNF170 RNF41 ROBO3 SAC3D1 SELENOK SERINC3 SF3B4 SGK3 SLC25A21 SLC35A1 SLC39A3 SLCO4A1 SMIM26 SNUPN SON SPATA13 SULF2 THBS1 THUMPD3 TLR3
TMEM106C TMEM64 TMEM97 TMEM98 TOMM7 TSEN15 TSPAN9 TSSC4 UBXN8 UQCR10 VPS37C VSIR WDR19 WWC2 ZBTB6 ZDHHC8 ZNF280B ZNF394 ZNF485 ZNF566 ZNF584 ZNF775

Set: 5-Ethynyluracil
